Organism: Homo sapiens
Source: Enrichr library LINCS L1000 Chem Pert
Set type: genes differentially expressed after treatment with a drug or compound
Resource: https://clue.io/

Up-regulated or higher (106):
CHST5, CASP8, MATCAP2, PKLR, AMZ2, PODXL, SRC, DECR2, CD63, SIKE1, SLC30A10, CCL25, CAST, ANGEL2, DNAH9, STX1A, PLXDC1, ERC2, ITGB4, HSPH1, CNOT8, TRPV6, RPA2, YJU2, RBM15B,
C5, CHMP1B, SLC3A2, COQ8A, DRD1, PLS3, HSPA1L, C6orf62, XK, CASKIN2, OLFML2B, SRGN, EIF4B, PLSCR4, RNASEH2A, AKAP13, MELK, CDHR1, ZNF586, EID1, IFNGR1, AAK1, PLSCR2, CENPN, MAIP1,
SPN, HSP90B1, ADD3, ABR, PLXNA1, PRKAG2, FRS3, ASRGL1, RFX1, ENSA, PLXNB1, CRY2, CORO1A, PLP1, ACTN2, MAPKAPK2, SSTR3, POP5, KLHL20, PHC1, H4C4, RIMS2, KLF3-AS1, CNTN1, SQLE,
TPM1, MNAT1, PPP1R14B, DNTTIP2, SLC22A1, RPL31, CRTC3, RECK, CRTAP, SRPK3, RPL18, POLR3F, RFPL2, SLC38A6, ABI2, GDI2, SLC29A1, PHGDH, IGHM, IKBKE, SLC38A7, ARHGEF16, CDH3, JMJD7, PTK2B,
HBS1L, SNAPC3, SPPL2B, DICER1, NFIB, CAT

Down-regulated or lower (44):
- ACRV1 (acrosomal vesicle protein 1)
- ACSBG1 (acyl-CoA synthetase bubblegum family member 1)
- ADAR (adenosine deaminase RNA specific)
- AFM (afamin)
- AHCYL2 (adenosylhomocysteinase like 2)
- ALDH3A2 (aldehyde dehydrogenase 3 family member A2)
- AMN (amnion associated transmembrane protein)
- AOAH (acyloxyacyl hydrolase)
- APBB2 (amyloid beta precursor protein binding family B member 2)
- ASMT (acetylserotonin O-methyltransferase)
- ASPH (aspartate beta-hydroxylase)
- ATP6V1D (ATPase H+ transporting V1 subunit D)
- ATXN7L1 (ataxin 7 like 1)
- BCAT1 (branched chain amino acid transaminase 1)
- BCLAF1 (BCL2 associated transcription factor 1)
- BCR (BCR activator of RhoGEF and GTPase)
- BEND5 (BEN domain containing 5)
- BUB1 (BUB1 mitotic checkpoint serine/threonine kinase)
- BZW1 (basic leucine zipper and W2 domains 1)
- CDC14B (cell division cycle 14B)
- CLCN7 (Cl-/H+ antiporter 7)
- CLDN7 (claudin 7)
- CLIC4 (CLIC family member 4)
- DHRS12 (dehydrogenase/reductase 12)
- DICER1 (dicer 1, ribonuclease III)
- DYRK1B (dual specificity tyrosine phosphorylation regulated kinase 1B)
- ENPP1 (ectonucleotide pyrophosphatase/phosphodiesterase 1)
- EPB41L1 (erythrocyte membrane protein band 4.1 like 1)
- FGA (fibrinogen alpha chain)
- FXYD5 (FXYD domain containing ion transport regulator 5)
- GPR65 (G protein-coupled receptor 65)
- GYS1 (glycogen synthase 1)
- ITCH (itchy E3 ubiquitin protein ligase)
- LDAH (lipid droplet associated hydrolase)
- NCAPD2 (non-SMC condensin I complex subunit D2)
- PRDM16 (PR/SET domain 16)
- RRP1B (ribosomal RNA processing 1B)
- SESN1 (sestrin 1)
- SH3BP5 (SH3 domain binding protein 5)
- TBC1D31 (TBC1 domain family member 31)
- TLCD3A (TLC domain containing 3A)
- ZNF821 (zinc finger protein 821)
- ZNF83 (zinc finger protein 83)
- ZNF862 (zinc finger protein 862)

Gene list: CPC006 SKMEL28 6H-geldanamycin-10.0
